Organism: Mus musculus
Source: Enrichr library RNAseq Automatic GEO Signatures Mouse
Set type: genes differentially expressed between conditions of a GEO RNA-seq study

Up-regulated or higher (250):
Tnxb, Psd3, Itgae, Ro60, Lcor, Dbp, Cftr, Runx1t1, RP23-202K1.1, Atf3, Hlf, Pgr, Mrgprx2, Pcdhga4, Boc, Galnt15, GM9864, Ptprb, Scn7a, Uba1y, C2, Gpam, Kif24, Wfikkn2, Sox6,
C7, Armh4, Per2, Slco1a6, Otogl, Adam23, Cdc73, Arhgap26, Hoxc9, Gucy1a1, Tfpi, Arsj, Acsm3, Pfkfb2, Gm37515, Tuba3b, Kif27, F8, Ptpn4, Gm4617, Efhb, Col6a5, Adamtsl1, Ccdc7b, Serpinb1c,
Gm6641, Pde3a, Fgl1, Olfm4, Trim67, Rif1, Efcab3, Tex13b, Reg3b, Igkc, Nlrc5, Osr2, Klf9, Xlr3b, Cpt1a, Cmc2, Dnah6, Sohlh2, Cntn6, Slc15a2, Kdm5a, Wdr31, Lrch2, Sema3d, Peli2,
Egfl6, Xlr3c, Tnfsf13b, Ngp, Mdn1, Zbed6, Atp2b4, H2-Ab1, Col4a4, Dazl, Frmd5, Aox3, Pira2-ps2, Per1, Eif2ak2, AW549877, Lbp, Cep19, Nr1d2, Nr4a1, Pcdh17, Onecut2, Fos, Ifi213, Serpinb7,
Hgf, Plekha4, Slit3, Epha7, Sorbs1, F830016B08Rik, Xlr3a, Rab3gap1, Atm, Timp3, Plag1, Prelp, Pnma5, Rgs16, Zfp445, Rrm2b, Oas3, Gm2619, Per3, Sgip1, Mov10l1, Ccdc15, Nkx2-1, Kng2, Olfml1,
Aim2, Xlr4c, RP23-116P5.1, Tnrc6b, Cadm3, Ccnd2, Hmcn1, Eml6, Gabpb2, 9330159F19Rik, Elavl2, Kif13b, Trap1a, Steap4, Itpkb, GM10040, Itgbl1, Mndal, H2-K2, Egflam, Tm9sf5, Slc8a1, Cyp2a5, GM21750, Fbln1,
Sik2, Frem1, Tent5c, Nbl1, Gm10557, Slc38a11, Pkd1l2, Abca8a, Clec3b, Fcgbp, Vmn2r-ps11, Slc16a2, Kng1, Xlr5a, Ppara, Psg23, Chml, Sytl5, Gm14444, Cxcl17, Mrgprb1, Klrb1b, Naalad2, RP24-388A6.3, Cyp4b1,
Vmn2r96, Noct, Gpr141, Kcnq3, Pbx1, Kcnq2, Jchain, Grb10, Ildr2, Lama2, Gm2541, Gm10693, Dnah11, Smc1b, Ppp1r12a, Ifi203-ps, Cntn1, Myh7, Dnah8, Gm16570, Ces5a, Nbeal1, Dnah12, Gm14681, Fzd3,
Hmcn2, Cytip, Slc38a6, Usp9y, B3galt2, Tacr1, Prox1, C1qtnf1, Cers4, Cyp2c55, Gm10231, Nopchap1, Heg1, Muc4, Erdr1x, G430049J08Rik, Xlr4a, Apod, Mycbp2, Dhrs9, Gm17132, Mak, Fosb, Drc12, Tef,
Zfp575, Gm2011, Csmd1, Wnt2b, Adamts20, Gbp10, Nyap1, 3830403N18Rik, Arhgef18, Crebrf, H2-T27, Tmem72, Gm14586, Stx18, Clvs1, Gm2223, Gm10123, Ms4a4d, Mdm4, Abi3bp, Tktl1, Gm45062, Foxj1, Ubash3a, Slit2

Down-regulated or lower (250):
Abhd12, Abhd17a, Abracl, Acot9, Actg1, Ado, Agpat1, Aimp2, Ak6, Aldoa, Anxa4, Ap1s1, Ap2m1, Apool, Arhgef10l, Arpc2, Arpc4, Asf1b, Atp5f1a, Atp5f1b, Atp5if1, Atp5mk, Atp5pb, Bak1, Bcap31,
Bnip3, Borcs6, Brk1, Btbd1, Capza1, Ccnh, Cct2, Cd276, Cd59b, Cdc42, Cdc42ep2, Chek1, Chek2, Clic1, Cnih1, Cops5, Coro1b, Creb5, Csnk2b, Ctdnep1, Ctnna1, Cul2, Dazap1, Dctn5, Ddx39a,
Depdc1a, Dap3, Dnajc9, Dynlrb1, Ech1, Echdc1, Edf1, Egln1, Ehd4, Elavl1, Elovl1, Emc3, Ergic1, Etaa1, Fam50a, Fancf, Fen1, Ferry3, Fhl3, Gabarap, Gapdh, Gcsh, Gins2, Gins4, Glrx3,
Gm10053, GM10721, GM11168, Gm13461, Gm14176, Gm14494, Gm15427, GM20721, Gm37009, GM43796, Gm5931, Gm8624, Gm9531, Gm9726, Gmds, Gnb2, Gng5, Gpi1, Grip2, Gsk3a, Gys1, H1f4, H2az1, Hadh, Hdac3,
Hddc2, Hmbs, Hmox2, Hnf1b, Hnrnpl, Hsbp1, Hsd17b10, Idh3g, Iftap, Ilf2, Immt, Bri3, Jpt1, Kars1, Kdg4, Mars1, Mcc, Mcts1, Med21, Men1, Mettl9, Mgat4b, Mif, Mrpl42, Mrps15,
Msto1, Naa10, Naa12, Nabp2, Nacc1, Napa, Ndufa10, Ndufb8, Ndufc1, Ndufc2, Nfu1, Nob1, Nsdhl, Nudt9, Ost4, Ostc, Pa2g4, Pabpc4, Pbdc1, Pcna, Pde6d, Pebp1, Pex13, Pfn1, Pgam1,
Pgk1, Pgk1-rs7, Phb2, Phkg2, Pip4p2, Pkm, Plp2, Pnrc1, Pola2, Polr3c, Pop4, Ppia, Ppm1h, Ppme1, Ppp1ca, Ppp1cc, Ppp2r1a, Prcc, Prdx1, Psat1, Psma4, Psma5, Psmb2, Psmb3, Psmb4,
Psmd14, Psmd5, Psmg1, Ptges3, Ptpa, Pttg1, Pttg1ip, Qdpr, Rac1, Ran, Rfc5, Rhog, Riok3, Rmc1, Rnf4, Rpl24, Rpl41, Rpp30, Rps15a-ps7, Rps26, Rps3a1, Rpsa-ps10, Rwdd1, S100a11, Sae1,
Selenoh, Selenow, Sf3b4, Sigmar1, Slc25a11, Slc3a2, Smarcb1, Snrpa, Snx3, Snx5, Spg21, Sptssa, Srrt, Ssr2, Stip1, Strap, Strip1, Supt3, Syvn1, Tbca, Tcf19, Tecr, Tkt, Tle5, Tmem11,
Tmem120a, Tmem214, Tmem259, Tpi1, Tram1, Trappc1, Tsen34, Tufm, Txnl4a, Uba52rt, Ube2a, Ube2l3, Ube2m, Ube2r2, Ube2s, Usp39, Vps29, Vta1, Wdr83os, Ybx1, Ybx3, Yipf5, Ywhae, Ywhaq, Zfp511

Gene list: Hedgehog Stroma Subtype Bladder GSE129441 4
Study: GSE129441
